Abiraterone acetate_J82
Homo sapiens, Harmonizome dataset Tahoe Therapeutics Tahoe 100M Perturbation Atlas

Abiraterone acetate perturbation in J82 cell line (Tahoe Therapeutics)

Set type: drug perturbation
Association: gene-drug perturbation associations by differential expression of gene following drug perturbation
Measurement: gene expression by RNA-seq

Increased expression (100):
HLA-C, FTH1, LOC112694756, PHLDB2, SEC61A1, ATP13A3, TSC22D2, PRRC2A, RPS6KC1, MT2A, SCFD2, PALM2AKAP2, IFI6, MON2, ANKRD10, FTL, COG6, DDX5, ARFGEF2, BTBD10, ODF2, DNAJC25, PTPN1, SUCO, AP2M1,
NDEL1, TTC14, RAB18, PCMT1, GOLGA2, TMEM39A, ZFC3H1, CMSS1, MT1X, HIF1A, DNAJC1, WDR43, GNAI3, TMEM41B, SPTY2D1, HLA-A, OSMR, AP1G1, TMED3, CPAP, UAP1, CEP95, OLR1, SF3B1, GAK,
C6orf62, GOLT1B, WRN, SEC22B, GOSR2, YKT6, GPR107, EIF3M, GPX4, IQCJ-SCHIP1, PGM3, MARCHF6, SPTLC1, PNPLA8, RPL17-C18orf32, NAMPT, KIAA0319L, B2M, NUP58, LUZP1, AGFG1, TIMM23B, SENP5, SURF4, GOLPH3,
SKI, DIS3, MAPK8, GCN1, EIF4H, DDX18, NLRP1, TM9SF2, BLCAP, KLHDC10, SLC6A6, SERP1, CHFR, EVI5, CREB1, RABGEF1, SEC23A, ZBTB43, PHC3, TOMM5, SEMA3C, SRPRA, CMPK1, GPR173, NUCB2

Decreased expression (100):
FN1, NALF1, IGFBP3, NDRG1, SERPINE1, TRIO, ABI3BP, DLG1, PLOD2, AKAP12, PHACTR1, ABCA1, RAI14, ASPH, HSP90AA1, POTEF, GBE1, PABPC1, ENO1, DTNA, VIM, DEK, UGCG, MARCKS, NAV2,
SEMA5A, DST, GAPDH, LDHA, PKM, HSP90B1, FNDC3B, FLNB, CANX, TPM4, EXT1, MAP4, MAP1B, MMP12, ANXA2, ABL2, F3, ADM, SDK1, PTMA, TPM1, PGK1, LPP, PTK2, RPS6,
JUN, YWHAB, LIMCH1, RAB7A, HSP90AB1, AKT3, PLCB4, CCND1, RBMS3, TEAD1, WSB1, ZFP36L1, COL5A1, ACTG1, NUCKS1, SBF2, PODXL, SIPA1L3, ERBIN, UACA, YWHAZ, UBA6, TPT1, SMC4, HSPD1,
IGFBP5, UBE2E2, AGAP1, PLIN2, SLC12A8, PTPN14, ZMYND8, ADARB1, TMSB4X, KPNB1, LAMC1, EGFR, P4HB, PTPRM, CCDC80, HNRNPA2B1, ZSWIM6, SPOCK1, RIGI, CCBE1, VEGFA, RND3, RAD51B, NAV1, CUX1
